Organism: Rattus norvegicus
Source: Enrichr library DrugMatrix
Set type: genes differentially expressed in rat or human cells and tissues after a compound
Resource: https://ntp.niehs.nih.gov/drugmatrix/

Up-regulated or higher (305):
Slpi, Lrp2, Decr1, Rhoc, Ptcd3, Sub1, Nae1, Etnk1, Pan3, Ankrd13c, Slc38a3, Tpd52l2, Pklr, Glyatl2, Pah, Rab11b, Baat, Comt, Spon2, Atp6ap2, Cubn, Hrg, Ahcy, Pxmp4, Dlat,
Arl2bp, Urod, Tspan3, Lage3, Marchf6, Cept1, Gsta3, Ptpn7, Slc7a12, Stt3b, Ugdh, Use1, Mrps30, Pld2, Emc3, Vamp4, Sod1, Cyp1a1, Sox18, Tacr1, Perp, Ceacam9, Mrps5, Sec23b, Vps51,
Ankrd10, Tmem252, C5h1orf210, Atp2b1, Cltrn, Tmem9b, Slc37a4, Eif3h, Sars1, Ccl6, Pecr, LOC690109, Crym, Gpx3, Hibadh, Scn4a, Slc35b3, Sh2b1, C1h11orf58, Rrp7a, Cdkn2c, Gsta2, Ldha, Srrm2, Psmd11,
Tmem256, Farsb, Ddx50, Wls, Adi1, Bkgd, Trnt1, Tnfrsf11b, Mrpl28, Cyb5a, Pccb, Bzw1, Acta2, Rraga, RGD1565889, Mrpl43, Slc4a4, Abhd8, Capn15, Kcna2, Anp32e, Dnaja2, Palm2akap2, Inhbe, Itprid2,
Abtb2, Yipf5, Btbd1, Rnf128, Pttg1ip, Apoo, Inmt, Mtarc2, Ddi2, Psmd3, Akr1b1, Tnf, Hao2, Adtrp, Plpp3, Eif5, Cdc42, Banf1, Ephx1, Cdc50a, Tjp1, Tmed2, Ppp1r1a, Jade1, Golga7,
Nipsnap1, Timm8a1, Nat8f3, Acaa2, Asic3, Rnls, Baz1b, Ldhal1, Mdh2, Rbm39, Taf4, Nptxr, Sypl1, Dram2, Mrps31, Foxn3, Atp1b1, Nfe2l2, Dusp2, Zfand6, Tbca, Prdx1, Sccpdh, Tmem14c, Odc1,
Ctbp1, Txndc15, Plpbp, Fbxo9, Ivns1abp, Rbp1, Ndufa5, Tmem50a, Tmem51, Plat, Lypla2, Pola2, Kgd4, Shmt2, Tarbp2, S100b, Sar1b, Bcas2, St3gal6, Dapk1, Akap4, Anapc2, Cpt1a, Cops4, Prpf39,
Ethe1, Eps8, Polr2g, Pck1, Usp2, Dpp7, Pabir1, Mpc1, Tmed7, Dhtkd1, Klhl22, Tyrobp, Dao, Anapc5, Mmp2, Gal, Hspa8, HIAT1, Mrps7, Bri3, Spp2, Maf, Ghdc, Dnpep, Xylb,
Pnpla2, Cd63, Mgat3, Uqcrc2, Rai14, Grhpr, Ddc, Ints13, C1qbp, Ibsp, Fam120a, Lsm5, Ssna1, Ndufs7, Psma6, Acadm, Rps19, Asxl1, Ppp4r3a, Laptm4b, Snx3, Wbp2, Katnbl1, RGD1564906, Naxe,
Gclm, Lrpap1, Gadd45gip1, Smad5, Ppp2r1b, Mrps33, Pnp, Sdcbp, Akr7a3, Ppp1cb, Cyp4a8, Cstb, Suclg1, Pbld1, Vps29, Pgk1, Ndufb11, Atp5pb, Hadhb, Degs1, Usp5, Ndufb8, Ehhadh, Glod5, Nlgn2,
Hspe1, Npc2, Ephx2, Psma2, S100a16, Pitpnm1, Ube2b, Prpsap2, Scp2, Psmd6, Nme2, Rbis, Cxxc5, Selenop, Inpp5b, Pnrc2, Selenof, Gpha2, Acd, Tspan12, Fam98a, Grpel1, Adora3, Slk, Herpud1,
Psmb7, Rps20, Serpini2, Acsm2, Purb, Clp1, Hadh, Acy1, Igfbp3, Macroh2a1, Klf9, Cxhxorf38, Uba2, Mmrn2, Pgam1, Pyroxd2, Ddx24, Mpst, Rnf19a, Txnip, Slc25a45, Zfp746, Mterf4, Ammecr1l, LOC685548,
Prss8, Kmt2b, Hnrnpa1, Fhl1, Mat2b

Down-regulated or lower (295):
Pts, Serping1, Umod, Anapc11, Hsbp1, Ndrg1, Glmp, Cxcl12, Tpt1, Scoc, Etfb, Timm21, Rpl32, Psph, RT1-Da, Mesd, Ybx1, Slc25a3, Sparc, Dusp3, Slc25a4, Mif, Rps11, Rida, Dalrd3,
Cmtr1, Calm3, Hexa, Sumo3, Uqcrh, Clpx, Fat1, Ctdsp1, Optn, Cfl1, Ppp1ca, Ggh, Os9, Ran, Cryab, Itgb1, Rnf10, Mrpl53, Lamtor3, Adss2, Hspa5, Septin2, G3bp2, Slc25a30, Zfp638,
Amfr, Snw1, Rab11fip3, Epcam, Slc19a1, Atp6v1c1, Clcnka, Kiaa1191, Galnt11, Mims1, Rbpms2, Ddx6, Fbh1, Shisa5, Fth1, Ccn2, Acss2, Krt7, Fbxo22, Ninj1, Mrpl18, Gatm, Fbp1, Slc22a2, Igfbp5,
Popdc2, Tff3, Mpp1, Rab6a, Nnt, Babam1, Eef2, Cdh1, Vkorc1, Cbs, Sdhb, Atp5mf, Cyp2e1, Glul, Cryz, Gclc, Atp5f1a, Nomo1, Tmem134, RGD1561181, Rpl39, Vdac3, Rpsa, Thoc5, Ube2v2,
Isoc2b, Cox5a, Bckdhb, Manbal, Vdac2, Nudt14, Dstn, Dusp7, Rnps1, Macrod1, Rpl10a, Anapc15, Nop53, Pth2r, Cisd3, Fxyd2, Glb1, Slc3a1, Cisd1, Fh, Fahd1, Ybx3, Uap1l1, Anxa5, Tpcn1,
Eef1b2, Rab29, Bcap31, Tsc22d1, Atp5mc1, Psmb4, Cmpk1, Slc6a18, Cct2, Rpl12, Esd, Plac8, Thnsl2, Plpp2, Pxmp2, Ewsr1, Pdzd11, Picalm, Vps72, Igsf11, Rpl29, Fibp, Dgkg, Micos10, Egln1,
Mmp14, Slc22a1, Fahd2a, Tln1, Aadat, Mrps25, Acat1, Mbd3, Psmc2, Atp5po, Atp5f1c, Calb1, Psmb3, Spp1, Cmbl, Kifbp, Hsd11b2, Hmgb1, Polr2c, Rps17, Defb1, G0s2, Pdcd6ip, Mrpl15, Stmn1,
Tomm20, Ndufv2, Eif2s1, Nsun2, Nudt16l1, Oxa1l, Folr1, Cndp1, Hacl1, Vps11, C18h18orf32, Cycs, Ndufa3, Ppa1, Net1, Taldo1, Prelid1, Acsl4, Btf3, Lypla1, Trim28, Ldhd, Gtf3c2, Nrep, Stmp1,
Cd74, Gabarap, Tmem183a, Cuta, LOC103690178, Col6a3, Rps3a, Akr1a1, Hnmt, Son, Bles03, Arid2, Tmlhe, Psat1, Aspa, Copz1, Ndufb7, Map4k3, Cox7b, Aldh6a1, Sesn1, Khk, Ndufb10, Tprg1l, Ehd1,
Nptn, Nit1, Dio1, Otud4, Bsg, Rpl23, Rnaset2, Guk1, Mrps24, Prxl2b, Kank1, Sdhd, Lsm14a, Ndufb5, Slc17a5, Lgals8, Immt, Haao, Ccdc47, Sert1, Lactb2, Galm, Lamp1, Chpt1, Bach1,
Prdx2, Coprs, Samm50, Tubb4b, Sc5d, Tgoln2, Ndufs2, Scnm1, Yrdc, Atp6v1a, Park7, Rps15, Ap2m1, Tmem43, Atp5mc2, Abhd14b, Tmem50b, Tagln2, Septin4, Rps8, Vrk3, Eef1g, Txn1, Slco1a8, Atp6v0e2,
Snrpb, Sult1c2a, Gdi2, Tmem218, Apoe, Sdf4, Tgm2, Id2, Nudt4, Urm1, Tst, Slc22a18, Isyna1, Lyz2, Fmo3, Clta, Pkig, Hdac6, Prph, Calml4

Set: Atorvastatin-2.5 mg/kg in Corn Oil-Rat-Kidney-1d
